Organism: Homo sapiens
Source: Enrichr library MCF7 Perturbations from GEO
Set type: genes differentially expressed in MCF7 cells after a perturbation
Resource: http://www.ncbi.nlm.nih.gov/geo/

Up-regulated or higher (320):
CXCL8, PIM1, CCDC196, NLRC5, THBD, SULF1, SERPINA1, COXFA4L3, TNFRSF11B, LOC100288781, BPGM, ST8SIA4, ELMO3, EXOC3-AS1, PTGS2, HLA-F, WSB1, HSH2D, ZC3H12A, FHL1, BPIFA1, TLE5, PI3, BAIAP2L1, GOLGA2,
PDK4, PLIN3, RIT1, BPIFB1, IGSF1, EPHX1, ZDHHC16, ASCL1, TAGLN2, MXI1, C6orf141, EMC6, PMS2P9, PAM, TFF3, HMGN2P46, SLPI, BMPER, HLA-DRB1, NAMPT, ID4, UGT1A4, OGFR, EXOC2, TRIM37,
RBL2, TUBB2A, KRTCAP3, TET2, FCRLB, UPK3B, GRB14, PLIN2, PALM3, ZNF652, SPAG4, ADAM2, PRSS2, TRIB2, ALDH3A1, C1S, MALL, ARMCX2, SYT1, EHF, TYRP1, SAA2, SERPINA3, UGT1A10, RIN2,
SALL2, HLA-E, SLC31A2, RAD23A, HCP5, CASP7, FOSL2, CXCL1, BTN3A3, ITGB8, SLC12A8, GUCY1B1, GYS1, GDI1, NME4, BIRC3, GBA1LP, CYP1B1, CRABP2, KYNU, CHIAP2, MLYCD, H2AC19, CGN, RHCG,
LACTB, IGFBP3, CLIP4, CFAP36, ANGPTL4, OSMR, LCN2, TUBA4A, SPRR3, RASGRP1, HMOX1, ST3GAL5, GALNT4, AKR1D1, GLRA3, BDKRB2, TNFAIP6, ASH1L-AS1, ME1, BTN3A2, TM9SF4, PTGR1, TFPI, PNRC1, WIF1,
SDR16C5, FBP1, GBP3, DHX57, GASK1B, VNN3P, IGFBP5, PGR, C1R, PTGR2, KRT6A, SHFL, TCIM, HLA-G, HMCN1, RABAC1, UGT1A6, PFKFB3, IL6, GIMAP2, SCCPDH, TMTC2, MED24, ADGRF4, GSTZ1,
CKB, POR, DDIT4, PDZK1IP1, RHOBTB1, ANKRD36B, MAFB, CTSD, PAPSS2, ASZ1, ZNF808, PIAS3, UBE2E2, ARRDC3, ID2B, GJB2, PEX11A, MX2, MAP3K8, GK3, PRDX4, HLA-DRA, DSPP, CCL2, LYN,
TUFT1, C3, GCLM, DNER, INHBA, H2BC4, WFDC21P, DEFB4A, IKBKE, GANAB, ITGA5, NOL3, CFB, TMEM45A, OPN3, RUBCNL, CD55, STX12, FAM114A1, ADM, WIPI1, BID, GEM, IFI44, HILPDA,
EGLN3, G3BP2, CPE, LRRC61, CDH26, FOS, PMAIP1, RAB24, IL17C, TPM3P9, EGF, PIR, ID1, CRYZ, GFPT2, H2BC5, CEBPB, GTPBP2, ZBED10P, IFNGR1, NFIL3, HLA-DRB3, HLA-J, ZNF117, ZNF682,
PGM1, PSMB8, ATXN7L3B, STYK1, GDPD1, ZNF680, SGMS1, LRP12, ZNF267, PLOD2, STEAP1, HLA-C, KLRC1, TMEM9, GJA1, PAXIP1-DT, LOC100507153, TMPRSS11E, BEX2, CYP1A1, PHTF1, ARL14, LOC644135, S100A9, SMYD3,
C2CD4A, CMKLR2, RAG2, LOC100510495, TAGLN, CAB39L, GK, KRT6B, MED11, ZNF702P, CCDC144BP, ERO1A, RDH14, PLD1, C11orf96, ZBP1, RAB9A, H2BC21, HLA-DRB5, PRTFDC1, ORM1, CHI3L2, CCL20, ODC1, VOPP1,
P4HB, CALCR, SGK1, ORM2, MORN2, RNF183, ZP3, HCG4, SAT1, FOXD1, FGF13, KLHDC7B, CXCL10, EEF1A2, AHSA1, TMEM117, NOD2, SAA4, RARRES2, KCNG2, FKBP11, TEX19, HLA-B, JUN, TNFSF10,
CCL3, LAMB3, LOC100190986, ZNF512B, LOC100506979, ZNF616, TNFRSF21, PLAT, SLFN5, ENO2, DENND5A, THEMIS2, TNFAIP3, MARCKS, TMEM37, TOP6BL, S100A8, SELENOM, DUSP2, CDR1

Down-regulated or lower (280):
ABCC2, ABCG2, ACSL1, ADIRF, AFAP1, AGR3, AKAP9, AKR1B10, ALDH1A3, ANLN, ANXA3, APOBEC3B, APOD, ARHGAP11A, ASPM, ASS1, B3GALNT1, BAMBI, BCAR3, BCAS3, BCO1, BRI3BP, BRIX1, BUB3, C12orf57,
C4orf46, C5orf34, C9orf152, CA2, CALML5, CAMK2N1, CBR3, CCDC83, CCNA2, CCNB1, CCND1, CCNG1, CD109, CD24, CDC14C, CDC20, CDC42EP5, CDK1, CDKN3, CEACAM6, CEBPA, CELSR2, CENPA, CENPE, CENPF,
CENPQ, CENPU, CENPW, CEP55, CILK1, CKAP2L, CKLF, CKS1B, CKS2, CLCA2, CLCA3P, CLIC3, CRCT1, CRPPA-AS1, CRYBG1, CXCL12, CXCR4, DBF4, DCPH1, DCXR, DDIAS, DEGS1, DEPDC1B, DHRS2, DHRS3,
DIO1, DKK1, DLEU2, DLGAP5, DLX1, DNA2, DOK7, DPYSL2, EFHD1, EGR3, ELAPOR1, ELOVL7, EOLA2, EPS8, ERI1, FABP5, FAR1, FLNA, FLNB, FREM2, FRMD6, FXYD3, GALNT6, GAN, GDPD3,
GEN1, GMNN, GNPNAT1, GSTM3, GSTM4, H19, H2AZ2, HAUS1, HEY2, HMGN5, HNRNPF, HPGD, HS6ST2, HSD17B11, HSPA2, HSPA4L, IDI1, IER5L, IFNL2, IFNL3, INHBB, ITPRID2, KCNN4, KIF11, KIF14,
KIF15, KIF18A, KIF18B, KIF20A, KIF20B, KIF22, KIF23, KIF4A, KLK6, KMT5A, KNSTRN, KRT18, KRT23, KRT8, KRT81, KRTDAP, LASP1, LCLAT1, LINC00592, LINGO1, LIPG, LMNB1, LNCAROD, LOC100505759, LOC100505937,
LOC100506128, LOC100509764, LOC284950, LOC374443, LOC642426, LRRN1, LXN, LY6E, MAD2L1, MCF2L2, MEST, MGLL, MIX23, MRPL13, MRPL34, MRPS35, MSMB, MT1H, MT1HL1, MT2A, MYB, NCAPG, NEK2, NELFE, NET1,
NEURL1B, NMD3, NOB1, NUDT1, NUF2, OIP5, P2RY2, PBK, PBX1, PCP4, PDZK1, PKIB, PLAAT3, PLAAT4, PLEKHF2, PLS1, POLE2, PP14571, PPIL3, PPT1, PRC1, PREX1, PSRC1, PTBP2, PTTG1,
RAB27B, RAB30, RACGAP1, RAD51AP1, RAD54B, RDX, RFC4, RFC5, RFPL1S, RHPN2, RPA3, RRM2B, RUMY4, S100A14, S100A16, S100A2, S100A7, S1PR3, SACK1D, SCD, SDHAF3, SERTAD4, SGK3, SGO2, SH3BGRL,
SHC4, SHISA2, SKA3, SLC16A2, SLC16A4, SLC1A1, SLC22A5, SLC35A1, SLC38A1, SLC7A5, SMC2, SMIM14, SMPDL3A, SNRPD2, SOCS5, SPC25, SPDEF, SPIN4, ST6GALNAC2, STMN3, SYDE2, SYNPO2, SYTL5, TBCCD1, TCHH,
TENT5C, TFAP2C, TGFBI, TMEM109, TMEM232, TMPO, TOB1, TPX2, TRIAP1, TRIM58, TRIP13, TTK, TUBA1A, UBE2C, UBE2QL1, UBE2T, UGDH, VAV3, VRK1, WEE1, ZBTB2, ZFP36L2, ZMAT3, ZNF185, ZNF296,
ZNF367, ZNF703, ZNF706, ZNF750, ZNF850

Gene set: AP-2 gamma siRNA 3 GSE15481 mcf7:51
Study: GSE15481
